Organism: Homo sapiens
Source: Harmonizome dataset NIBR DRUG-seq U2OS MoA Box Gene Expression Profiles
Set type: drug perturbation
Association: gene-drug perturbation associations by differential expression of gene following drug perturbation
Measurement: gene expression by RNA-seq

Increased expression (3):
FBXW5, LAGE3, PPDPF

Decreased expression (1):
- ECT2 (epithelial cell transforming 2)

Set: AF-33-GW65_0.1uM
Dose=0.1uM, Diazoxide, potassium channel activator;K(ATP) Channel Activators targeting CA1, KCNJ11 (Novartis, 3019)
Link: https://pubchem.ncbi.nlm.nih.gov/compound/3019
